# RGS1

Organism: Homo sapiens
Source: Harmonizome dataset LINCS L1000 CMAP CRISPR Knockout Consensus Signatures
Set type: gene perturbation
Association: gene-gene associations by differential expression of gene A following perturbation of gene B
Measurement: gene expression by L1000 assay

regulator of G-protein signaling 1. This gene encodes a member of the regulator of G-protein signalling family. This protein is located on the cytosolic side of the plasma membrane and contains a conserved, 120 amino acid motif called the RGS domain. The protein attenuates the signalling activity of G-proteins by binding to activated, GTP-bound G alpha subunits and acting as a GTPase activating protein (GAP), increasing the rate of conversion of the GTP to GDP. This hydrolysis allows the G alpha subunits to bind G beta/gamma subunit heterodimers, forming inactive G-protein heterotrimers, thereby terminating the signal. [provided by RefSeq, Jul 2008] (NCBI Entrez Gene Database, 5996)

Increased expression (250):
IGFBP4, FGFR3, ANXA6, HBB, HPGD, CPVL, SPRED2, PUF60, GATM, TRMT5, PBX1, ENPP2, BIRC5, SELENOP, SORD, DLGAP5, NEFH, GPM6A, DCXR, CDC20, FIS1, AOC1, FBP1, SPINT2, TSPAN4,
GANAB, HSD11B1, IMPA2, SELL, B3GNT1, CD40, HILPDA, CCNA2, SMC1A, LIG1, KIF20A, GPR183, TARP, ENO2, CST3, PAK1, RNASE6, PRIM1, ARG1, RRAGA, AUTS2, SORL1, NUCKS1, OLFM1, CCNF,
GALNT12, ANXA3, HSDL2, CTSK, NTS, CD81, EIF5A, HMMR, PTCH1, GPI, IMPDH2, FLOT2, COL4A3, PGAM1, PRPF4, INSIG1, NANOG, ENPP4, FOXM1, EREG, HADHA, PRMT1, PLP1, ACP6, LMNB1,
JADE2, LBR, TMSB15A, KIF15, SNX11, BCL2, DHFR, ZBTB18, POLE2, ABHD10, PRDX2, IQGAP2, GCA, TMEM38B, ALDH1A2, LANCL1, TADA2A, APLP2, POLA1, FCER1A, GPR18, PRUNE1, AKR7A2, KIF4A, MTARC2,
ASF1B, NETO2, CST7, HMGCS2, AMD1, ABCG2, SLC15A2, MTHFD1, PER3, STMN1, NEBL, HMGN2, ALCAM, NUSAP1, ALDH2, KIF11, ERBB2, HDAC6, NCAPG2, PLEK, CDH3, ERLIN2, APMAP, TOP2A, LEPR,
OLFM4, EPHB2, DHCR7, PFKL, PRKDC, PPA2, ATP8A1, KANK2, ALDH6A1, REEP1, C7, SEPHS1, RNASEH2A, COX15, GINS1, FXYD6, NES, UBE2C, GOLPH3L, KCNJ15, SLC37A4, SLC2A4RG, GPR65, EPAS1, CCR7,
BANK1, HPF1, TPX2, CDC42EP3, SET, MYBL2, TMEM176B, FTO, PSIP1, TBL1X, SLC3A1, BUB1, GATD3, ALOX5AP, TMEM106C, KIF1B, HAL, HMGB1, GINS2, TFF1, RBMX, CEP15, HMGB3, MSMO1, EIF2AK2,
SRD5A1, ANO10, LTA4H, HPCAL1, ALDOC, UBE2S, RHOA, RNF130, NEIL3, ALDOB, FA2H, ADCY3, BACE2, MCM6, RACGAP1, SUCLG2, RFC2, LPCAT1, ACE2, PIP4K2A, MDC1, CYP4A11, KIFAP3, GSTA4, MGAM,
PTPRN2, FABP7, TUBB2A, PSRC1, MCM5, CD302, RRM1, HUWE1, TYRP1, RLIG1, CADPS2, DNASE1L3, SF3B3, CDKN3, LGALS13, AQP4, GPR37, DHTKD1, ANOS1, RXRA, SMC2, TMEM106B, CAPNS1, PTPRZ1, IGFBP2,
AKAP7, NCKIPSD, HNRNPL, PGM1, RPS6KA1, JADE1, ELOVL6, ADH1C, TSPAN6, CLSTN1, DIRAS3, BCL11A, POLR2L, CAPZB, GLG1, HAUS4, GPD1L, CUX2, NIPSNAP1, TSPAN8, IL33, LAPTM4B, SUZ12, TRIM28, OGDHL

Decreased expression (248):
HSPA1A TM4SF1 CHAC1 ATF3 SGK1 ASPN CXCL8 POSTN THBS2 KRT14 KRT23 SERPINB2 AMIGO2 AMDHD2 LCN2 MIR22HG GABRP CCN2 FN1 EMP1 C3 SNAI2 MFAP5 TFPI2 CD55
INHBA KRT15 NEAT1 HMOX1 GPNMB CFB SFRP4 CDKN1A GADD45A PERP HSPA6 AKR1C2 JAG1 ISG20 FILIP1L KRT17 MMP11 SLC38A1 BEX4 BTG2 PLK2 CRYAB NUPR1 COL11A1 FABP4
COL15A1 RGCC VTCN1 ASS1 LUM DNAJB2 PMAIP1 RABGGTB SERPINF1 CRISP3 MVP CLEC2B PEG10 GEM DCN TFRC RGS4 MXRA5 ANXA1 MYC ECM1 PLAAT3 KRT16 IKBKE COL5A2
GREM1 MCM2 DDX21 THBS1 AKR1C1 PMP22 TAGLN SERPINA5 H2BC12 TRIM29 AKAP8 HDAC9 STC2 COMP CEL GNG11 YBX3 MMP7 S100A8 COL10A1 APOD IER5 COL6A3 PPP1R15A S100A9
MYO6 TRIM22 MLLT11 KRT5 ARMCX3 GULP1 SLPI FHL2 TIPARP SIK1 CEBPB PDGFRL NEU1 FADS3 ZNF706 SAT1 PRSS23 GPRC5A KLK10 C1S SYNE3 MMP1 CLTB LY96 SST
PLEKHM1 HTRA1 WIPI1 CAST MGP BTF3P11 PLK3 MSMB LAMB3 POU2AF1 EFNA1 RPS27L COL16A1 HSPB8 ENAH SLC31A2 ADAMTS1 TACSTD2 SLC7A11 DKK1 ACTA2 NT5E REXO2 STC1 HSPH1
KRT6B DNAJB1 LIMS1 IL1R1 SERPINB5 RALA DPP4 ACTG2 ZC3H12A MX1 DNAJC6 SPINK1 PKD1P1 SSPN SLC38A2 SCPEP1 PLIN1 PDE4DIP SGCE POLR3E SP100 IFRD1 MAPK6 SLC6A14 SPHK1
POLR2D CIDEC FGG SPOCK1 HACD2 GTF2B MT1X RIN2 ISG15 PELI1 DIPK1A RIPK2 GAS1 AMOTL2 SPRR3 MICAL2 LOX EIF5B DUSP10 PPL SAMD4A FAIM MAP1LC3B SERPINA3 RGS16
RSRC2 SMAD7 SUPV3L1 ZC3H15 UBE2L6 SULF1 BTG3 IGF2R TCEAL9 PSCA ADIPOQ DDIT3 AHNAK2 ZFP36 TNXB TENT5A AKAP9 CHORDC1 JUNB UPK1B H1-2 OPTN SCGB2A1 CTSA TPPP3
FNDC3B DSP ST3GAL1 IFI27 COL3A1 RTCA SCARB1 GOLGA8A TUBA4A YRDC PXDN LCP1 RAB7A NPEPL1 RNF7 NPIPA1 SERPINE1 COQ10B YPEL5 FRZB DDA1 GLA LHFPL2

Link: https://ncbi.nlm.nih.gov/gene/5996
